# LJP008 A549 24H-dasatinib-1.11

Organism: Homo sapiens
Source: Enrichr library LINCS L1000 Chem Pert
Set type: genes differentially expressed after treatment with a drug or compound
Resource: https://clue.io/

Up-regulated or higher (39):
LXN, EPCAM, IRS2, RNASE4, NTS, GPX2, DHCR24, KRT15, CES1, CPA3, SLC67A1, GPC4, CD44, GPNMB, AZGP1, AKR1C1, XBP1, SLC2A3, FGG, CDH1, TNFRSF11B, PERP, MLPH, SCNN1A, TMT1A,
DAB2, CFD, PBX1, RAP1GAP, APOD, SELENOP, MAMLD1, PTGS2, TSPAN13, CXADR, MFAP5, FZD7, EPHX1, EFNA1

Down-regulated or lower (21):
- SERPINE1 (serpin family E member 1)
- RGS2 (regulator of G protein signaling 2)
- TGFBI (transforming growth factor beta induced)
- CDH2 (cadherin 2)
- CCL2 (C-C motif chemokine ligand 2)
- ODC1 (ornithine decarboxylase 1)
- PLK2 (polo like kinase 2)
- ALDH1A3 (aldehyde dehydrogenase 1 family member A3)
- EFEMP1 (EGF-like fibulin extracellular matrix protein 1)
- LGALS1 (galectin 1)
- EPHB2 (EPH receptor B2)
- CXCL1 (C-X-C motif chemokine ligand 1)
- SPATS2L (spermatogenesis associated serine rich 2 like)
- PUS7 (pseudouridine synthase 7)
- RBP1 (retinol binding protein 1)
- BIRC3 (baculoviral IAP repeat containing 3)
- S100P (S100 calcium binding protein P)
- DKK1 (dickkopf Wnt signaling pathway inhibitor 1)
- CCN1 (cellular communication network factor 1)
- TPM1 (tropomyosin 1)
- FOSL1 (FOS like 1, AP-1 transcription factor subunit)
